Gene set: Rb1 Colon knockout GSE71924
Species: Mus musculus
Database: Enrichr library RNA-Seq Disease Gene and Drug Signatures from GEO
Study: GSE71924
Set type: genes differentially expressed between conditions of a GEO RNA-seq study
Resource: http://www.ncbi.nlm.nih.gov/geo/

Up-regulated or higher (497):
Ran, Dnaja2, Uhrf1, Srsf3, H2az1, Acat1, Ceacam1, Prkaa2, Atp13a3, Ddah1, Maoa, Ywhae, Fabp2, Bpnt2, Klf6, Atp5mc3, Calm2, Itgb1, Mapk6, Mcm7, Tmem38b, Reg4, Gsdmcl2, Tmod3, Slc4a7,
Wasl, Il1rn, Papss2, Itga6, Mcm2, Mki67, Tpm3, Ucp2, Nqo1, Rell1, Tagln2, Ube2d3, Krt19, C1galt1, Ube2c, Akr1c13, Hmgb2, Pkn2, Rab1a, Ptma, Rbp1, Tubb4b, Dynll2, Pitpna, Agpat2,
Ptges3, Casp3, Tbl1xr1, Sptbn1, Zdhhc5, Akr1b8, Api5, Anxa4, Gm13456, Suclg2, Hif1a, Tbc1d15, Cldn4, Gnb1, Dhrs9, Tfdp1, Hmga1, Ermp1, E2f2, Mpst, Mgst3, Nadk, Ywhab, Actn4, Ipmk,
Fam120a, Hnrnpa2b1, Cyb5b, Cdkn1a, Nus1, Cth, Calm1, Gpd2, Erbin, Rpa1, Ahnak, Atp5f1b, Ca1, Csnk1a1, Itprid2, Gm12671, Lpin2, Higd1a, Creb3l3, Rbl1, Immt, Nsd2, Cycs, Pbk, Gsr,
Kif5b, Ptbp3, Arhgap21, Perp, Lrrc8b, Atp5f1a, Mal2, Iqgap2, Ppp1cb, Zdhhc21, Capn5, Nopchap1, Ccne1, Reg3b, Lypla1, Gsta1, Adamdec1, Lrrfip1, Slc35g1, Ddx39a, Hadha, Dstn, Me1, Mcu, Coro2a,
Kras, Pkm, Srsf1, Tuba1b, Tuba1c, Nipal1, Prdx1, Stmn1, GM15662, Pmp22, Zg16, Elovl6, Racgap1, Txnrd1, Qpct, Lig1, Rad51, Atp2a2, Anapc5, Rrm2, Hmgcr, Casp8, Hspd1, Ildr1, Ahcy,
Clca4a, Pals2, Ccna2, Ndrg1, Fam162a, Paqr8, H3f3b, Dld, Slc38a2, Capza1-ps1, Larp4b, Ywhaz, Gsdmc4, Mapre1, Sprr2a2, Ywhah, Cyp2j6, Apobec1, Ncoa7, Ddx1, Slc35d1, Zfp91, Cdk1, Plscr1, Atp10b,
Sqor, Odc1, Sult1d1, Arl1, Gng12, Rad21, Tmem131, Hsp90aa1, Sfn, Bpnt1, Pak2, Tmigd1, Slc35a3, Abcb1a, ADSS, Lasp1, Gmds, Cnbd2, Plek2, Dck, Gprc5a, Gm10123, Esd, Idh3a, Rbm3,
Itpk1, Emp1, Secisbp2l, Strbp, Actr3, Baiap2l1, Hnf4a, Hspa9, Pmpca, Actr2, Uqcrc2, Hnrnpab, Azin1, Etf1, Myo5b, Sh3bgrl2, Lmo7, Cpn1, Epn3, Lpcat4, Tpd52, Abcd3, Pds5a, Tax1bp1, Acadl,
Ccdc71l, Prelid3b, Ugt1a6a, Rangap1, Mal, Arpc1b, Atp11b, Hprt1, Naip1, Map2k1, Galnt1, Sprr2a3, Eif4g1, Bltp2, Mgst1, Cystm1, Kpnb1, Adam10, Rnf128, Ldha, Aqp8, Tubb5, Gm28661, Wdr1, Top2a,
Ca12, Usp12, Appl1, Eif4a-ps4, Slc16a1, Pgam1, Hnrnpf, Ccne2, Letm1, Hook1, Ablim1, Rb1, Dsp, Eif4a1, Epb41l4b, Rbbp4, Daam1, Gm10182, Slc25a24, Dek, Chp1, Clic1, Slc30a4, Selenot, Zdhhc13,
Suox, Dsc2, mt-Nd5, Pgk1, Prdx6, Tspan8, Rock2, Galnt3, Hdac1-ps, Stard7, Tmcc3, Abca12, Mat2a, Actb, Areg, Slc37a2, Eps8l3, Gsdmc3, Gapdh, Gm29013, Tpm4, Lbr, Mtpn, Itgav, B3galt5,
Cab39, Plekha8, Bzw1, Ptp4a1, Phlda1, Twf1, Eif2s1, Hk2, Akr1c19, Suz12, Ctnnd1, Eps8, Noct, Gipc2, Eri1, Cd2ap, Atp2b1, Ugp2, Mcm3, Pclaf, Tes, Gal3st2c, Gsdmc2, Hnrnpk, Smc4,
Ugcg, Hat1, Pi4k2b, Mcpt1, Skil, Gnai3, Capg, Arfgef1, Xiap, Rps6ka3, Iqgap1, Slc71a2, Ctnnb1, Map2k3, Atp5mc1, Gars1, Naa50, Vps35, Mgat4c, Mapk1, Pgap1, Topbp1, Gm15459, Smap1, Sar1b,
Tyms, Reg3g, Eif4g2, Epop, Pfn1, Nasp, Mcm5, Lrrc59, Nucks1, Anxa2, Krt20, Coro1c, Uqcrfs1, Gm10359, Srxn1, Lars2, Slc25a10, Cdca3, Ppp2ca, Pgm1, Tk1, AIM1, Cyp2c55, Ranbp1, Snx7,
Etfa, Arhgap5, Mcm6, Stag2, Atp8a1, Slbp, Smc6, Cyc1, Krt8, Eif5, Clca4b, Cdh17, Dsg2, Atrnl1, Mcm4, B4galt6, Cltc, Atad2, Ccng2, Cnot1, Vdac2, Cfl1, Smim15, Tjp2, Akr1c12,
Actg1, Atp5pb, Cmtm4, Eea1, Ywhaq, Aff4, S100a11, Cnot6, Cbx5, Ccnb1, Ptp4a2, Tmpo, Chuk, Lin7c, Pde9a, Acsl3, S100a16, Cdt1, Gm10053, Cpeb4, Abcc3, Mast2, B4galnt2, Atp8b1, Anxa1,
Purb, Kpna2rt, Dcp2, Dhx15, Cyp2c65, Carhsp1, Ppp1cc, Pank3, Dag1, Smarca5, Epha2, Calu, Rab6a, Sptssb, Dnmt1, Plp2, Gcc2, Ppp1r2, Prkar2a, Ereg, Eno1, Wdr26, Hnrnpd, Eif2s3x, H1f0,
Hells, Ndfip2, Mboat1, Ezr, Gpx2, Mapk1ip1l, Dgat2, Cdc42, Cast, Cmpk1, Eif2s2, Pde5a, Slc38a6, Dmbt1, Sdcbp2, S100a14, Serpinb1a, Ddx3x, Ncapg2, Hnrnpa3, Sprr1a, Pls1, Nckap1, Cwh43, Rac1,
Ppia, Capza2, Gm5641, Stard5, Itgb6, Fa2h, Lgals3, Pcna, Vil1, Fmr1, Rbbp7, Usp1, Smc2, Lmnb1, Flnb, Fh1, Ube2s, Rrm1, Sema7a, Sri, Alpi, Crk

Down-regulated or lower (499):
2200002D01Rik Gpr15lg Elapor1 Coxfa4l3 AC149090 Acadm Acp5 Acta2 Actg2 Adgrg7 Adh1 Adipoq Agr2 Akr1a1 Aldh2 Ang4 Aoc1 Aplp2 Apoe Apol10a App Aqp4 Arf5 Arg1 Atp1a1
Atp1b1 Atp2a3 Atp5f1d Atp5f1e B2m Bag1 Bcam Bmp3 Bri3 Bsg Bst2 Btf3 Btg1 C1s1 C3 Ca3 Ca4 Calm3 Calr Camk2n1 Cav1 Cavin1 Cbr1 Ccdc80 Ccl6
Cd177 Cd24a Cd63 Cd74 Cd9 Cdhr2 Cdhr5 Cdx1 Ceacam10 Cep85 Ces1d Ces2a Ces2c Ces2e Cfb Cfd Chchd2 Chga Chgb Chmp4b Cidec Ckb Ckmt1 Clca1 Cldn15
Cldn3 Cldn7 Clec2d Clec2h Clic5 Clstn1 Clta Clu Cnn1 Col3a1 Coro1b Cox4i1 Cox6a1 Cox6c Cox7a2l Cox8a Cpe Crip1 Csrp1 Csrp2 Cst3 Ctdsp2 Ctsa Ctsb Ctsd
Ctsl Ctss Cyp2d34 Cyp3a13 Cyp4b1 Dcn Ddx60 Des Dpep1 Dtx3l Ech1 Eef1a1 Eef1b2 Eef1g Eef2 Efna1 Ehf Eif1 Eif3f Eif3h Eif4a2 Eif4b Elf3 Eno1b Epcam
Erbb3 Ergic3 F11r Fabp4 Fam234a Fam3d Fcgbp Fgf1 Fhl1 Fkbp8 Flna Fn1 Fth1 Ftl1 Fuca1 Gabarap Gabarapl1 Gas6 Gcnt3 Ggh Glrx Glul Gm10175 Gm10275 Gm10288
Gm1123 Uba52rt Gm12918 Gm15500 Rpl35rt Gm29216 Rps7-ps3 Gm7536 Gvin-ps3 Gm9794 Gm9843 Gnas Gnb2 Gne Golph3l Gpa33 Gpx1 Gpx4 Grina Grn Gsn Gsto1 Guca2a Gucy2c Gvin1
H1f2 H2-D1 H2-K1 H2-T22 H2-T23 H2bc4 Hadh Hba-a2 Hbb-bs Hepacam2 Herpud1 Hexa Hmgcs2 Hp Hpgd Hsp90ab1 Hspa5 Hspa8 Hspb1 Ifi27l2b Ifit1 Ifit1bl1 Ifitm3 Ifngr2 Igfbp6
Igha Igkc Irf1 Irf7 Irgm1 Isg15 Itln1 Itm2b Jchain Jund Klk1 Lamp1 Laptm4a Lgals1 Lgals3bp Lgals4 Lgals9 Ly6e Lypd8 Lyz2 Map1lc3b Mapk3 Max Mcl1 Mep1a
Mep1b Tmt1a Misp Mkrn1 Mmp15 Morf4l1 Mptx1 Ms4a8a mt-Atp6 mt-Co1 mt-Co2 mt-Co3 mt-Cytb mt-Nd1 mt-Nd2 mt-Nd4 mt-Nd6 Mt1 Mt2 Muc13 Muc2 Muc17 Mxd1 Mxd4 Myh11
Myh14 Myl12b Myl6 Myl9 Mylk Myo1a Naca Nans Nbl1 Ndufa6 Ndufb11 Neu1 Neurl3 Nfe2l1 Nherf1 Nlrp6 Nop53 Npc2 Ca2 Nucb1 Nupr1 Oas1a Oasl2 Oat Oaz1
Os9 Pabpc1 Pam Parp12 Parp14 Pck1 Pdia3 Pdxdc1 Pfdn5 Pglyrp1 Phgr1 Phyh Pigr Pink1 Plec Plet1 Pllp Pnpla2 Ppib Prnp Prr15l Prss30 Prss32 Psap Psmb1
Psmb10 Psme1 Psme2 Ptms Pttg1ip Rabac1 Rack1 Ramp1 Rarres2 Rep15 Retnlb Retreg1 Rfk Rgs5 Rhob Rhoc Rnase4 Rnaset2b Rnf186 Rnf213 Rorc RP24-560O24 Rpl10-ps3 Rpl10a Rpl10a-ps1 Rpl11
Rpl13 Rpl13a Rpl14 Rpl15 Rpl17 Rpl18 Rpl18a Rpl19 Rpl21 Rpl22 Rpl23 Rpl23a Rpl24 Rpl26 Rpl27-ps3 Rpl27a Rpl28 Rpl28-ps1 Rpl29 Rpl3 Rpl30 Rpl31 Rpl31-ps8 Rpl32 Rpl34
Rpl34-ps1 Rpl35 Rpl35a Rpl36 Rpl36a Rpl37 Rpl37a Rpl38 Rpl39 Rpl4 Rpl41 Rpl6 Rpl7 Rpl7a Rpl8 Rpl9 Rplp0 Rplp1 Rplp2 Rps10 Rps11 Rps12 Rps12-ps3 Rps13-ps1 Rps14
Rps15 Rps15a Rps16 Rps16-ps2 Rps17 Rps18 Rps19 Rps2 Rps20 Rps21 Rps23 Rps23-ps1 Rps24 Rps25 Rps26 Rps27 Rps27a Rps28 Rps29 Rps3 Rps3a1 Rps4x Rps5 Rps6 Rps7
Rps8 Rps9 Rpsa Rrbp1 Rsrp1 S100a6 Saa1 Sack1e Sdc4 Sdf4 Sectm1b Selenbp1 Selenom Selenop Selenow Sema4g Serf2 Serpina3n Serpinb6a Serping1 Shisa5 Slc12a2 Slc13a2 Slc25a3 Slc25a5
Slc26a3 Slc35f5 Slc44a4 Slc4a2 Slc6a14 Slc6a8 Slfn4 Slpi Smagp Smim14 Smim24 Smpdl3a Sod1 Sort1 Sparc Sparcl1 Spdef Spink1 Spint1 Spint2 St6galnac6 Stard10 Stat1 Sult1a1 Sycn
Syngr2 Tagln Tapbp Tent5a Tff3 Tfrc Tgm2 Tgoln1 Thbs4 Timp2 Tle5 Tmbim6 Tmc4 Tmem171 Tmem176b Tmem45b Tmem59 Tmprss2 Tmsb4x Tmt1b Tpm1 Tpm2 Tpt1 Tpt1-ps3 Trafd1
Trak1 Trf Tsc22d1 Tsc22d3 Fam98c Tspan1 Tspan13 Tspan3 Txn1 Txndc5 Txnip Ubb Ubc Ugt1a1 Ugt2b34 Uqcr10 Uqcrh Ush1c Vamp8 Vdr Vim Xdh Ybx1
